Dimethyl fumarate_A-172
Homo sapiens, Harmonizome dataset Tahoe Therapeutics Tahoe 100M Perturbation Atlas

Dimethyl fumarate perturbation in A-172 cell line (Tahoe Therapeutics)

Set type: drug perturbation
Association: gene-drug perturbation associations by differential expression of gene following drug perturbation
Measurement: gene expression by RNA-seq

Increased expression (100):
SPARC TRIO SERPINE1 NAV1 PODXL DCBLD2 CD44 COL8A1 ABCA1 PLAT FBN1 COL1A2 FNDC3B FLNB YWHAQ RUNX1 SEPTIN9 C1D ATP13A3 AUTS2 ITGA5 APP PSD3 NFE2L1 HIVEP3
NCOR2 MSN TNIP1 NHS SLC6A6 FTH1 MYH9 GPC6 KLF7 L1CAM COL5A2 GLIS3 SP3 ZMIZ1 FLNA HSP90AA1 SLC22A23 UAP1 TIMP2 RTN4 PPFIBP1 LENG8 ZNF292 ACTN4 COL5A1
NOTCH2 DPYSL3 MT2A POLR2A ADAM9 KIRREL1 PLD3 MYADM SRRM2 ITPR3 SBF2 SETD5 AKT3 CLIP2 LAMA5 SOX9 COL6A1 TPM3 RNF145 PIEZO1 ELL2 PHLDA1 PLOD2 AFDN ABCC4
TFPI ADAM17 SLC8A1 COL6A2 ZBTB20 DAB2 TANC2 ADAR LPP KDM6A AGRN PRELID2 SSBP2 ARHGEF2 WTAP SHB LOX VEGFC UBA6 ANKRD36 TENT5A ADAM19 MB21D2 MCL1 STC1

Decreased expression (100):
- HSPA5 (heat shock protein family A (Hsp70) member 5)
- VIM (vimentin)
- TMSB10 (thymosin beta 10)
- AHNAK (AHNAK nucleoprotein)
- HSP90B1 (heat shock protein 90 beta family member 1)
- S100A10 (S100 calcium binding protein A10)
- PTMA (prothymosin alpha)
- LMNA (lamin A/C)
- IGFBP3 (insulin like growth factor binding protein 3)
- S100A6 (S100 calcium binding protein A6)
- AKAP12 (A-kinase anchoring protein 12)
- CANX (calnexin)
- CSTB (cystatin B)
- TPM4 (tropomyosin 4)
- GAPDH (glyceraldehyde-3-phosphate dehydrogenase)
- CALR (calreticulin)
- CCND1 (cyclin D1)
- IFIT3 (interferon induced protein with tetratricopeptide repeats 3)
- CDH13 (cadherin 13)
- MARCKS (myristoylated alanine rich protein kinase C substrate)
- FN1 (fibronectin 1)
- TMSB4X (thymosin beta 4 X-linked)
- IRF2BP2 (interferon regulatory factor 2 binding protein 2)
- FTL (ferritin light chain)
- SQSTM1 (sequestosome 1)
- TPT1 (tumor protein, translationally-controlled 1)
- SAMD9 (sterile alpha motif domain containing 9)
- MDM2 (MDM2 proto-oncogene)
- SLC38A1 (solute carrier family 38 member 1)
- CALM2 (calmodulin 2)
- RPS24 (ribosomal protein S24)
- ABI3BP (ABI family member 3 binding protein)
- RRBP1 (ribosome binding protein 1)
- RIGI (RNA sensor RIG-I)
- ANXA2 (annexin A2)
- RPL35A (ribosomal protein L35a)
- RHOBTB3 (Rho related BTB domain containing 3)
- CALM1 (calmodulin 1)
- CAVIN1 (caveolae associated protein 1)
- RPLP1 (ribosomal protein lateral stalk subunit P1)
- IARS1 (isoleucyl-tRNA synthetase 1)
- ARPC2 (actin related protein 2/3 complex subunit 2)
- RPL34 (ribosomal protein L34)
- RND3 (Rho family GTPase 3)
- SP100 (SP100 nuclear body protein)
- ABL2 (ABL proto-oncogene 2, non-receptor tyrosine kinase)
- RSAD2 (radical S-adenosyl methionine domain containing 2)
- RAB1A (RAB1A, member RAS oncogene family)
- YWHAZ (tyrosine 3-monooxygenase/tryptophan 5-monooxygenase activation protein zeta)
- ADAMTS6 (ADAM metallopeptidase with thrombospondin type 1 motif 6)
- GFPT1 (glutamine--fructose-6-phosphate transaminase 1)
- AFF4 (ALF transcription elongation factor 4)
- HLA-E (major histocompatibility complex, class I, E)
- EIF1 (eukaryotic translation initiation factor 1)
- TAX1BP1 (Tax1 binding protein 1)
- BTG1 (BTG anti-proliferation factor 1)
- CDC42EP3 (CDC42 effector protein 3)
- AHNAK2 (AHNAK nucleoprotein 2)
- P4HA2 (prolyl 4-hydroxylase subunit alpha 2)
- ARHGEF10 (Rho guanine nucleotide exchange factor 10)
- GOLGB1 (golgin B1)
- PJA2 (praja ring finger ubiquitin ligase 2)
- LRRC17 (leucine rich repeat containing 17)
- ARF1 (ARF GTPase 1)
- RPS5 (ribosomal protein S5)
- INSIG1 (insulin induced gene 1)
- IFIH1 (interferon induced with helicase C domain 1)
- PPIB (peptidylprolyl isomerase B)
- SORBS2 (sorbin and SH3 domain containing 2)
- LIMS1 (LIM zinc finger domain containing 1)
- IFIT2 (interferon induced protein with tetratricopeptide repeats 2)
- HS3ST3A1 (heparan sulfate-glucosamine 3-sulfotransferase 3A1)
- KDM3A (lysine demethylase 3A)
- GARS1 (glycyl-tRNA synthetase 1)
- RPS8 (ribosomal protein S8)
- TAOK1 (TAO kinase 1)
- IFI16 (interferon gamma inducible protein 16)
- PRKAG2 (protein kinase AMP-activated non-catalytic subunit gamma 2)
- GADD45A (growth arrest and DNA damage inducible alpha)
- ANKIB1 (ankyrin repeat and IBR domain containing 1)
- RPL19 (ribosomal protein L19)
- RACK1 (receptor for activated C kinase 1)
- HSPB1 (heat shock protein family B (small) member 1)
- ALCAM (activated leukocyte cell adhesion molecule)
- HDLBP (high density lipoprotein binding protein)
- RNF168 (ring finger protein 168)
- RPS6KA2 (ribosomal protein S6 kinase A2)
- CEP350 (centrosomal protein 350)
- STAU1 (staufen double-stranded RNA binding protein 1)
- PSMB7 (proteasome 20S subunit beta 7)
- IL7R (interleukin 7 receptor)
- YWHAB (tyrosine 3-monooxygenase/tryptophan 5-monooxygenase activation protein beta)
- ASH1L (ASH1 like histone lysine methyltransferase)
- HNRNPH1 (heterogeneous nuclear ribonucleoprotein H1)
- FLT1 (fms related receptor tyrosine kinase 1)
- MAP1B (microtubule associated protein 1B)
- SEC61G (SEC61 translocon subunit gamma)
- TAF15 (TATA-box binding protein associated factor 15)
- S100A11 (S100 calcium binding protein A11)
- S100A4 (S100 calcium binding protein A4)
